GPR114 knockdown 96h HA1E
Homo sapiens, Enrichr library L1000 Kinase and GPCR Perturbations

Set type: genes differentially expressed after knockdown, knockout, mutation or overexpression of the named gene
Resource: https://clue.io/

Up-regulated or higher (300):
A4GNT ABCB8 ACTR5 ADAM10 ADGRV1 ADTRP AGGF1 AHCTF1 AKAP5 ANKRD26 ANKRD27 ANPEP AP2S1 AP4M1 ARB2A ARHGDIG ARHGEF38 ATAT1 ATXN3L BAIAP2L2 BARD1 BCL2 BDKRB1 BMP8B BRD2
BRS3 BTAF1 BTN2A3P BTNL2 CACNA1B CACNA2D1 CACNB4 CADPS CASP5 CAV3 CBX8 CCDC181 CCDC51 CCL24 CD5 CDC25C CDC7 CEACAM3 CELF1 CEP152 CFAP46 CHAD CHRNA3 CHRNB4 CHRNE
CLCN1 CLCN4 CLDN14 CLDN17 CLP1 CNOT4 CNR1 CNTRL COL4A3 COQ8A CUL4B CUL7 CYP2B6 CYP2F1 CYSLTR2 DENND2D DIRAS2 DLGAP2 DLL3 DLST DNAJC6 DOK2 DUX4L8 EDA EDA2R
EFNA5 EIF4A2 ELK4 ELL2 ELOA2 ELP6 EMILIN2 EMP2 ENTREP2 ERN2 ETFA EXT1 EXTL1 EYA3 FAM120C FAM135A FAM215A FANCL FBXW10B FEM1B FGF22 FOXE3 FUT2 FUZ GADD45A
GART GATB GFI1 GNG12 GP6 GPATCH1 GPT GPX5 GRK4 GTPBP3 H2AC11 H2AC13 H2AC4 H2BC11 H2BC15 H2BC3 H3-4 HBEGF HCG4B HIF1AN HIP1 HIPK3 HOXB8 HR44 IFNA14
IFNA21 IFNA6 IGSF9B IL3 INSL6 IQCB1 KCNB2 KCNK13 KCNK15 KCNMB2 KHDC4 KIAA1654 KIF25-AS1 KIF4A KIR2DL1 KLHL18 KLHL24 KLHL35 KPNA1 KRTAP1-3 KRTAP2-4 KRTAP9-9 LCOR LENEP LIFR
LOC100131298 LOC441601 LPL LTN1 LYRM1 MAP3K20 MAPK8 MAPKAPK5-AS1 MATR3 MCL1 MGC2889 MIP MPP2 MT3 MTHFSD MTMR7 MYCNOS MYO1B N4BP2L2-IT2 NAT8B NCKAP1 NDUFAF7 NEUROD4 NIPBL NOD1
NOL10 NPAP1 NPR3 NR4A1 NUP88 ODAD2 OLIG2 OR12D3 OR1G1 OR2B6 OR2F1 OR2H1 OR2H2 OR2J2 OTULINL P2RX2 PADI1 PAPOLB PARP11 PCDH11Y PCDHA3 PCDHGA9 PCDHGB6 PGLYRP4 PHACTR1
PHLDB1 PIK3C3 PKD2L2 PLCB2 PMS2P3 POM121L2 POU3F3 PPBPP2 PPFIBP2 PPP2R5B PRB1 PRKAG2 PRKD2 PRPF31 PRPS1L1 PSG9 PTGIR PYGO1 QTGAL RAB3GAP1 RAD51C RASAL2 RAX RBM22 REPS1
RFPL1S RGS7 RHEB RIMS2 RMC1 RNASEL RNF17 RPL36A RPS2P45 RPS5 RSL24D1 RSRC2 RUSC1 SAR1B SECISBP2 SERPINB8 SLC22A17 SLC25A30 SLC26A1 SLC39A9 SLC66A1 SMIM2 SMIM7 SMR3A SNCAIP
SNX15 SP2 SPINT3 ST8SIA5 SUGP1 SYNJ2 TAF2 TBX6 TECTA TEX13B TEX30 TEX41 THRA TIGD6 TMEM160 TMPRSS6 TOMM20 TP53BP1 TPX2 TRIM10 TSBP1 TSPY1 TTBK2 TTLL5 UBE2D3
UBXN4 UCP1 ULBP1 VGLL4 VPS13C VRK3 VWA7 WSCD2 XRCC2 ZBTB6 ZCCHC4 ZMYM1 ZNF14 ZNF141 ZNF235 ZNF274 ZNF324B ZNF33B ZNF345 ZNF430 ZNF471 ZNF480 ZNF492 ZNF518A ZXDB

Down-regulated or lower (300):
RGS17 LOC399904 EDIL3 CAV1 TAF10 AMIGO2 LYN CBX3 SHANK2 RNPEPL1 NCOA4 CRTAM TRADD POLR1G GFER NAGLU KRT23 ENPP1 JAK3 CACNA1D LCE2B C5AR2 FCGR1A RBMY2FP MYH13
PSMA5 SLC15A1 ERC1 DZIP3 ANAPC5 CENPA MRPL28 VCAN LHX5 GBP1 GAMT SDC1 CRYBB2P1 FNDC8 SURF2 GRM1 TIMELESS EEF1E1 PILRA PYGM MED7 POU1F1 KPNA3 POLR3F ORC3
TAGLN3 FBLN1 GRTP1 POSTN PNPLA2 GRK1 FDPS MNX1 LCAT KDM4C AARS1 GFOD2 SIGMAR1 TUBA3C PODXL2 EFCAB6 DNASE1L2 NUDT18 FRMD4B NUDT7 MED8 MXD4 FAIM2 CAMK4 SOX18
DHFR NAT1 GPR171 IQSEC1 KIF13A VPS53 BAP1 CHUK GLRX3 MUC3A RPGR ASPA RRS1 APOBEC3C KRT35 AVP ERAP1 APOC4 FILIP1L BTN2A2 TCF3 FBXL8 LIM2 CD96 YARS2
VEGFC SCN2B SUPT7L CEP55 IL36RN SMAD9 ATXN7L1 LHX1 TSPAN4 LRRC20 CSTPP1 KRT19P2 ZNF484 MEG3 THNSL2 E2F5 RHBDD3 APBB1IP BOLA1 NDUFA9 SLC1A2 TMPRSS11D INSIG1 KISS1 PRM1
RRAGA TSR3 PMS2P2 MFAP3 IKZF4 UBXN1 CGGBP1 SBF1 SEC22A ATP6V0A1 GOLT1B PHLDA2 NRF1 SYCP2 THTPA SLC25A42 GOLGA1 DCAKD ZNF358 PTTG3P NPAS1 IL16 COPS4 FAM66D ZIC4
CLSTN3 ETF1 KCNJ4 ADAM18 COX15 MT1X OR12D2 PCBP2 OSBPL2 B4GALT7 CYFIP2 C10orf88 BZW1 CRYGD CENPO CCDC40 HLA-DRB4 HADHB HTR2B MBP ACAD10 TK2 SMG7-AS1 CXCR6 C13ORF41
UBAP1 CSF2 SSR1 BTC MUC3B C6orf47 TRBC2 WWTR1 IGFALS ARL15 LGI2 PAFAH1B2 MYBPC2 DYRK1B LOC729799 MLXIPL GGCT MTMR8 MFAP5 ZBP1 KCNQ1DN RNF123 PIK3C2G HMGXB3 CHEK1
JPH2 CACNB2 GLE1 INVS TNP1 ZNF248 PSMC2 KRT8P12 CALY FGF3 FABP2 DRC11 KCNC2 YBX3 LORICRIN RPUSD2 TRIM33 ELF3 GTF2H1 SSR2 CXCR3 ENDOG TUBBP5 STOML2 HLA-E
GARRE1 VAMP5 SNF8 CMA1 LTBP2 COQ7 CHRD MYO5A POU6F1 CNKSR1 B9D1 VWA8 TEDAR TSR1 COQ3 STAP2 KCNH1 TYW2 BMS1 INSRR DRG2 NOX5 KRT37 TES CD163
PRKN DHX58 MED21 MISP MPP1 PTPN1 IRF4 ASMT ELOVL1 KRT32 SPATA2 BMP15 JCHAIN SSTR1 TYMS PHAF1 SULT4A1 RAB2A CPLX2 SCNN1D TOP3A RAB6A RUNX2 NPY2R TPI1
MYOF COQ8B TRBV10-2 IGFBP7 DPH5 WDR59 APOL2 GGTLC2 PRDM16 DOCK2 RNF2 SLC5A4 CHRNB3 ZSWIM8 CUL2 FGF18 HTR1D ZNF3 LOC100128640 TMEM121 BRF1 TXNRD2 RAN DLG4 HUNK
